Organism: Homo sapiens
Source: Enrichr library L1000 Kinase and GPCR Perturbations
Set type: genes differentially expressed after knockdown, knockout, mutation or overexpression of the named gene
Resource: https://clue.io/

Up-regulated or higher (300):
AAGAB, ACADS, ACHE, ACTL6B, ADAMTS13, ADAP1, ADGRF1, ADH1A, ALDOB, ALPG, ANGPTL2, APC2, ARHGDIG, ARHGEF16, ATN1, ATP5ME, AVPR1A, B3GALT1, BCL2L2, BICRA, BLCAP, BMP10, BRSK2, BTG2, BTNL3,
CACNA1F, CACNG5, CASP10, CASZ1, CBLB, CCDC40, CCDC82, CCL7, CCT2, CDH9, CDIP1, CDK5R1, CDKN2A-AS1, CEP250, CFAP45, CHRNA4, CLDN9, CLIC1, CNPPD1, COL16A1, COLEC10, COQ8B, CPLX2, CRHR1, CRYBB2,
CTRB2, CYP2W1, DCAF4, DDIT4, DDR1-DT, DECR1, DELEC1, DGCR6L, DHX16, DNAH9, DNAJB2, DRD2, DYM, EID1, ELP6, EPB41L1, EPB42, ERCC2, ESR1, ETV2, ETV3, ETV6, FAM120C, FAM90A1, FDPS,
FETUB, FFAR2, FLCN, FLJ11292, FOXJ1, FSCN2, FSD1, FUT7, GAPDH, GAS1, GCM2, GEMIN7, GJD2, GP9, GPER1, GPR85, GRIK4, GRIN1, GRM1, GRTP1, GSTT4, GTPBP1, H1-5, H2AC18, H4C13,
H4C7, H4C8, H6PD, HAB1, HDAC11, HERC6, HES2, HLA-DOA, HOXD12, HOXD9, HPRT1, HSD17B7, IDH3B, IFT27, IGF2-AS, IL12RB1, IL2, IL3RA, IL5RA, ILKAP, INTS1, INTS11, IRF7, ITIH2, KCNH1,
KCNJ13, KCNJ9, KCNQ2, KDM3A, KHDC1L, KLHDC2, KLHL1, KLHL12, KLK15, KNL1, KREMEN2, KRTAP1-3, LAMA4, LAMB4, LAMC2, LARGE1, LARP7, LGALS13, LINC00260, LOC100130354, LOC100130741, LOC220077, LOC400084, LPAR2, LRIT1,
MAD2L1BP, MAT2A, MDM2, MEAK7, MGAT5, MLN, MMP15, MSI1, MTHFR, MTMR10, MYCBP2, MYH13, MYT1, NCKIPSD, NDUFS4, NGB, NKX2-1, NOL7, NOS3, NOSIP, NR5A1, OPRD1, OR1F2P, OR7C1, P2RX7,
PCDHB17P, PCDHGA1, PCDHGA10, PCDHGA3, PDCD11, PDE4C, PDGFB, PDLIM3, PDX1, PGCKA1, PHF20L1, PHLDB1, PIGB, PITX3, PKD1L1-AS1, PLAAT2, PLLP, POLG2, POLL, POU1F1, PPIEL, PPP2R2D, PQBP1, PRAMEF12, PRDM11,
PRDM12, PRDM9, PRKAG2, PRM1, PRMT2, PRO2964, PRSS50, PSG6, PTGER3, RAB40C, RAD52, RAI14, RAP1A, RAP1GAP, RAP2A, RAPGEF2, RARS1, RBFA, RBM22, RERGL, RFPL1, RPL3, RPL35A, RPL6, RPL9,
RPS25, RS1, RUNX1T1, SACM1L, SBF1, SBNO1, SCIN, SCYL3, SEMA7A, SERPINA3, SHH, SLC12A4, SLC1A7, SLC22A6, SLC52A1, SLC5A2, SLC6A20, SMYD3, SNAP25, SOCS1, SP100, SPACA1, SSTR3, STAP2, STK38,
STYK1, SVEP1, SYNGR3, SYT12, TAB1, TAF1, TCP10L, TESK1, TEX13A, TIPRL, TJP3, TMEM40, TMEM59, TONSL, TP53AIP1, TP53I11, TPPP, TPSG1, TRHR, TRIM14, TRIM2, TRIM31, TRPM4, TTC21B, TTLL7,
TUBB4A, TULP1, TULP3, TXNIP, UBE3B, UBXN7, UCP1, UPF2, VPS16, VWA7, WBP2, WDR25, WNT6, XCR1, XIAP, YOD1, ZBTB7B, ZC3H7B, ZER1, ZFP2, ZFP37, ZIC1, ZNF16, ZNF254, ZSWIM1

Down-regulated or lower (300):
HRH1, NUP58, SYT2, KIF15, UBE3A, ZW10, SPR, PCSK7, IL9, NUBP2, AIM2, GPLD1, SLC6A15, MIA2, LRRC75B, TOR3A, FMO4, QPRT, RIN3, RNF38, GPR45, CCDC30, APBA1, INTS14, PNP,
SMARCA2, DDB2, FOXN1, SNAP23, ADAM20, MGAT2, SUV39H1, PIN1, PSMD6, ERP44, CEMIP2, AOC3, TRAF2, PRPH2, NUP188, SIGMAR1, NSDHL, LINC01711, HMGN5, RAP2C, SPRYD7, EZH1, ARL6IP1, RFWD3, PGAP2,
KCNC2, PCNX4, FOXJ3, ZNF212, SLC16A10, IFT122, SPTLC1, ALOXE3, SLC35F2, TNFRSF10D, TRAK2, DONSON, PIK3R2, RALA, NUP62CL, FAM110D, TAS2R7, ENOPH1, FAM66D, HAO1, ENOSF1, NIPBL, CLASP2, GSTM1, BCAR3,
CNOT4, HRH4, PAN2, SNRNP27, SHLD2, TNK1, CDCA8, CNTNAP2, SOSTDC1, OTUD4, TOR4A, ZBTB39, CREG1, SZRD1, WDR59, SMC1A, TRAPPC6A, GPRASP3, DHFR, ZZZ3, CYP2B6, YIF1B, SMARCD2, NUDT4, SMAD6,
SLC7A1, KDM4D, CCDC28B, BRCA1, RRP8, HMMR, TCF15, SMG1, IGFLR1, KCNC4, THOC7, MAPK1IP1L, ENGASE, TLR4, TMEM242, CYP2A13, CADPS, TRAM2, FPR1, TXLNG, FIBP, SIPA1L1, HSD17B3, OTUB2, KCTD13,
FANCI, PTCD1, SMO, DTL, LTB4R, MARCKSL1, TYW1, DMAC2L, ARMCX4, TMEM267, CHEK1, KIFC1, CD44, EFCAB6, RHO, CHST11, PHTF1, GARNL3, EPB41, LDAH, XRCC6, EIF4ENIF1, ATG10, POT1, TRAF3,
SCAND2P, NUP88, SNAPC2, MIEF1, EFCAB14, DPH2, VPS4A, TTLL4, ZNF813, EMC1, BRIP1, SECISBP2, TMEM50A, RUNX2, YTHDC2, CHRNA6, GRIK2, PARP1, GET1, PEX12, E2F4, ZNF223, APOF, DPYS, AGMAT,
CCHCR1, PADI4, CTAGE9, ACYP2, PLOD3, PTBP3, ZNF507, FAM86C1P, TPRA1, EIF4G2, CPS1-IT1, CPEB3, TRAPPC14, NUDT7, SH3BP1, FOSL1, TSPAN14, PPP6R1, DCXR, MPPED1, SKIC3, RAB1B, PSMD12, AGFG2, GLRB,
SF3B3, DNM1, NUP85, ACSBG1, VIM, SRRT, COPS3, INPP4A, FKTN, CCT5, BCL2L1, FCAR, LGALS9, SLC29A2, PREB, CUL1, TMUB2, TRIM62, CEBPZ, TAS2R16, ABCC3, ATXN7L1, TOR1AIP1, EIF4E, COX16,
HMGXB3, TM9SF3, FAM204A, KPNA4, SLAMF7, WASL, MUL1, CXXC1, SLC41A3, COQ10B, IL15, CCDC81, STXBP2, NPAS3, E2F1, MSH3, YWHAQ, CLCN5, TAF5, RAB4A, ZC3H14, SIRT5, CASR, MYOG, CAMTA2,
METAP2, OCRL, RANGAP1, BUB1, CHAC1, MST1L, CHD1L, MUC8, FKBP1B, OR7E47P, SLC37A4, SRP72, DHX8, FOXC2, DPF3, MDFI, CHKA, ATF7IP2, DHX29, ZCCHC4, PRSS23, PSME3, SEC14L1, BLZF1, ATXN10,
ELK1, RRP15, ADO, NFX1, H2AX, HSF2BP, RPS24, NRF1, GYS2, DISC1, CENPN, SOCS7, PEX1, TRIP6, SDHB, REST, ZSCAN12, PRORP, IARS1, OTUD3, NCK2, OR7E36P, KATNB1, SETD1A, PSMB10

Gene set: OXER1 knockdown 96h PC3
